Organism: Homo sapiens
Source: Enrichr library LINCS L1000 Chem Pert
Set type: genes differentially expressed after treatment with a drug or compound
Resource: https://clue.io/

Up-regulated or higher (126):
- TLE1 (TLE family member 1, transcriptional corepressor)
- INSR (insulin receptor)
- ELF1 (E74 like ETS transcription factor 1)
- BCAS3 (BCAS3 microtubule associated cell migration factor)
- GATA3 (GATA binding protein 3)
- PLIN2 (perilipin 2)
- SULT1A1 (sulfotransferase family 1A member 1)
- PEG10 (paternally expressed 10)
- SQSTM1 (sequestosome 1)
- PIK3IP1 (phosphoinositide-3-kinase interacting protein 1)
- FOSB (FosB proto-oncogene, AP-1 transcription factor subunit)
- AKR1C2 (aldo-keto reductase family 1 member C2)
- ADM (adrenomedullin)
- FOXO3 (forkhead box O3)
- NUPR1 (nuclear protein 1, transcriptional regulator)
- GPNMB (glycoprotein nmb)
- WDR45 (WD repeat domain 45)
- PDCD4 (programmed cell death 4)
- LBH (LBH regulator of Wnt signaling pathway)
- KLHL24 (kelch like family member 24)
- ACTA2 (actin alpha 2, smooth muscle)
- ACKR3 (atypical chemokine receptor 3)
- VAT1 (vesicle amine transport 1)
- SCAND1 (SCAN domain containing 1)
- DUSP1 (dual specificity phosphatase 1)
- SLC7A7 (solute carrier family 7 member 7)
- DNAJB2 (DnaJ heat shock protein family (Hsp40) member B2)
- ZNF91 (zinc finger protein 91)
- RGS1 (regulator of G protein signaling 1)
- HMOX1 (heme oxygenase 1)
- IGL (immunoglobulin lambda locus)
- MXI1 (MAX interactor 1, dimerization protein)
- CLDN8 (claudin 8)
- CFD (complement factor D)
- HLA-DPA1 (major histocompatibility complex, class II, DP alpha 1)
- H2AC6 (H2A clustered histone 6)
- TAX1BP1 (Tax1 binding protein 1)
- PTN (pleiotrophin)
- BSG (basigin (Ok blood group))
- ITM2A (integral membrane protein 2A)
- EPAS1 (endothelial PAS domain protein 1)
- GULP1 (GULP PTB domain containing engulfment adaptor 1)
- SAT1 (spermidine/spermine N1-acetyltransferase 1)
- CBLB (Cbl proto-oncogene B)
- TACC2 (transforming acidic coiled-coil containing protein 2)
- KLF9 (KLF transcription factor 9)
- TOB1 (transducer of ERBB2, 1)
- RGCC (regulator of cell cycle)
- PRUNE2 (prune homolog 2 with BCH domain)
- BCL6 (BCL6 transcription repressor)
- PLPP3 (phospholipid phosphatase 3)
- NR4A2 (nuclear receptor subfamily 4 group A member 2)
- BTG2 (BTG anti-proliferation factor 2)
- RGS2 (regulator of G protein signaling 2)
- SYNE2 (spectrin repeat containing nuclear envelope protein 2)
- NOTCH3 (notch receptor 3)
- DNAJB9 (DnaJ heat shock protein family (Hsp40) member B9)
- USP3 (ubiquitin specific peptidase 3)
- PTEN (phosphatase and tensin homolog)
- IGBP1 (immunoglobulin binding protein 1)
- CALCOCO1 (calcium binding and coiled-coil domain 1)
- HBP1 (HMG-box transcription factor 1)
- YPEL5 (yippee like 5)
- C5AR1 (complement C5a receptor 1)
- HOOK2 (hook microtubule tethering protein 2)
- KRT8 (keratin 8)
- SLC2A3 (solute carrier family 2 member 3)
- AKAP13 (A-kinase anchoring protein 13)
- HECA (HECA ribonucleoprotein granule regulator)
- KRT19 (keratin 19)
- AKR1B10 (aldo-keto reductase family 1 member B10)
- HLA-E (major histocompatibility complex, class I, E)
- CRYAB (crystallin alpha B)
- KYNU (kynureninase)
- ATF3 (activating transcription factor 3)
- C1orf115 (chromosome 1 open reading frame 115)
- MYH11 (myosin heavy chain 11)
- RASGRP1 (RAS guanyl releasing protein 1)
- IRF7 (interferon regulatory factor 7)
- GLUL (glutamate-ammonia ligase)
- ZFP36L2 (ZFP36 like 2 zinc finger CCCH-type)
- NR3C1 (nuclear receptor subfamily 3 group C member 1)
- MME (membrane metalloendopeptidase)
- HTATIP2 (HIV-1 Tat interactive protein 2)
- MAF (MAF bZIP transcription factor)
- PRR15L (proline rich 15 like)
- CXCR4 (C-X-C motif chemokine receptor 4)
- SCPEP1 (serine carboxypeptidase 1)
- PHF21A (PHD finger protein 21A)
- DHRS3 (dehydrogenase/reductase 3)
- SELENOP (selenoprotein P)
- H2BC5 (H2B clustered histone 5)
- EIF1B (eukaryotic translation initiation factor 1B)
- SOX4 (SRY-box transcription factor 4)
- ACTMAP (actin maturation protease)
- PNRC1 (proline rich nuclear receptor coactivator 1)
- ISG20 (interferon stimulated exonuclease gene 20)
- SLC1A1 (solute carrier family 1 member 1)
- MAOA (monoamine oxidase A)
- ABHD4 (abhydrolase domain containing 4, N-acyl phospholipase B)
- FZD5 (frizzled class receptor 5)
- FGFR4 (fibroblast growth factor receptor 4)
- GBP2 (guanylate binding protein 2)
- SYBU (syntabulin)
- NFIL3 (nuclear factor, interleukin 3 regulated)
- CCNG2 (cyclin G2)
- RB1CC1 (RB1 inducible coiled-coil 1)
- SWAP70 (switching B cell complex subunit SWAP70)
- RARRES1 (retinoic acid receptor responder 1)
- PROS1 (protein S)
- TSC22D3 (TSC22 domain family member 3)
- MIR22HG (MIR22 host gene)
- SPRY1 (sprouty RTK signaling antagonist 1)
- RNF128 (ring finger protein 128)
- GSN (gelsolin)
- H2BC12 (H2B clustered histone 12)
- H1-2 (H1.2 linker histone, cluster member)
- ERBB4 (erb-b2 receptor tyrosine kinase 4)
- NAV2 (neuron navigator 2)
- BTG1 (BTG anti-proliferation factor 1)
- SLC67A1 (solute carrier family 67 member 1)
- RGS5 (regulator of G protein signaling 5)
- ZBTB16 (zinc finger and BTB domain containing 16)
- PER1 (period circadian regulator 1)
- SERPINF1 (serpin family F member 1)
- FCGBP (Fc gamma binding protein)

Down-regulated or lower (87):
- ABCE1 (ATP binding cassette subfamily E member 1)
- ACTN1 (actinin alpha 1)
- ADRB2 (adrenoceptor beta 2)
- ALDH1A3 (aldehyde dehydrogenase 1 family member A3)
- ANXA3 (annexin A3)
- ASCC3 (activating signal cointegrator 1 complex subunit 3)
- BLMH (bleomycin hydrolase)
- CCNA2 (cyclin A2)
- CDC25A (cell division cycle 25A)
- CDC6 (cell division cycle 6)
- CDCA4 (cell division cycle associated 4)
- CDK1 (cyclin dependent kinase 1)
- CDK4 (cyclin dependent kinase 4)
- CENPU (centromere protein U)
- CEP55 (centrosomal protein 55)
- CSE1L (chromosome segregation 1 like)
- DCTD (dCMP deaminase)
- DTL (denticleless E3 ubiquitin protein ligase adapter)
- EIF5A (eukaryotic translation initiation factor 5A)
- ELOVL6 (ELOVL fatty acid elongase 6)
- ELP1 (elongator acetyltransferase complex subunit 1)
- ENC1 (ectodermal-neural cortex 1)
- ENO1 (enolase 1)
- EREG (epiregulin)
- F3 (coagulation factor III, tissue factor)
- FEN1 (flap structure-specific endonuclease 1)
- FGFBP1 (fibroblast growth factor binding protein 1)
- FOSL1 (FOS like 1, AP-1 transcription factor subunit)
- GALE (UDP-galactose-4-epimerase)
- GALNT1 (polypeptide N-acetylgalactosaminyltransferase 1)
- GINS1 (GINS complex subunit 1)
- GINS2 (GINS complex subunit 2)
- HIGD1A (HIG1 hypoxia inducible domain family member 1A)
- HOXA5 (homeobox A5)
- HPRT1 (hypoxanthine phosphoribosyltransferase 1)
- HSP90AA1 (heat shock protein 90 alpha family class A member 1)
- HSPD1 (heat shock protein family D (Hsp60) member 1)
- IER3 (immediate early response 3)
- KRT6B (keratin 6B)
- KRT7 (keratin 7)
- LAPTM4B (lysosomal protein transmembrane 4 beta)
- LBR (lamin B receptor)
- LOXL2 (lysyl oxidase like 2)
- LTF (lactotransferrin)
- MAD2L1 (mitotic arrest deficient 2 like 1)
- MALL (mal, T cell differentiation protein like)
- MAPKAPK3 (MAPK activated protein kinase 3)
- MCM4 (minichromosome maintenance complex component 4)
- MCM6 (minichromosome maintenance complex component 6)
- MTHFD1 (methylenetetrahydrofolate dehydrogenase, cyclohydrolase and formyltetrahydrofolate synthetase 1)
- NAV3 (neuron navigator 3)
- NET1 (neuroepithelial cell transforming 1)
- NPM1 (nucleophosmin 1)
- PCNA (proliferating cell nuclear antigen)
- PHLDA1 (pleckstrin homology like domain family A member 1)
- PHLDA2 (pleckstrin homology like domain family A member 2)
- PLAGL1 (PLAG1 like zinc finger 1)
- PLAT (plasminogen activator, tissue type)
- POLE2 (DNA polymerase epsilon 2, accessory subunit)
- PPIF (peptidylprolyl isomerase F)
- PRMT1 (protein arginine methyltransferase 1)
- PUS7 (pseudouridine synthase 7)
- QDPR (quinoid dihydropteridine reductase)
- RANBP1 (RAN binding protein 1)
- RRM2 (ribonucleotide reductase regulatory subunit M2)
- S100A2 (S100 calcium binding protein A2)
- SACS (sacsin molecular chaperone)
- SCARB1 (scavenger receptor class B member 1)
- SERPINE1 (serpin family E member 1)
- SIGMAR1 (sigma receptor chaperone 1)
- SKIC8 (SKI8 subunit of superkiller complex)
- SLC16A3 (solute carrier family 16 member 3)
- SLPI (secretory leukocyte peptidase inhibitor)
- SMC4 (structural maintenance of chromosomes 4)
- STMN1 (stathmin 1)
- TACSTD2 (tumor associated calcium signal transducer 2)
- TFDP1 (transcription factor Dp-1)
- TGFBI (transforming growth factor beta induced)
- THBS1 (thrombospondin 1)
- TMEM97 (transmembrane protein 97)
- TRIP13 (thyroid hormone receptor interactor 13)
- TUBB (tubulin beta class I)
- TUBB6 (tubulin beta 6 class V)
- TYMS (thymidylate synthetase)
- UAP1 (UDP-N-acetylglucosamine pyrophosphorylase 1)
- VRK1 (VRK serine/threonine kinase 1)
- ZWINT (ZW10 interacting kinetochore protein)

Gene set: LJP005 MCF10A 24H-HG-5-113-01-10
